Organism: Homo sapiens
Source: Enrichr library LINCS L1000 Chem Pert
Set type: genes differentially expressed after treatment with a drug or compound
Resource: https://clue.io/

Up-regulated or higher (54):
IL16, CD81, HAVCR1, IQSEC3, CDC16, WASF3, KIF3C, EPS8, TMEM132A, SCYL3, PMP22, VIPAS39, ALOX5AP, ANAPC5, KIF3B, NPBWR2, YRDC, COPS8, NRTN, BMP15, COPS7B, LHX1, IFNA14, AOAH, KLK13,
MLEC, AHCYL2, DDX10, CYP2R1, RFPL2, ADRA1A, PPP1R14B, AGRN, PLSCR2, CASKIN2, CLN3, CTAG2, BBS4, FERMT2, SLC29A1, NRSN2, TEAD3, WASHC3, NUDT21, RPL18, ARSD, XK, MYC, EP300, PRKX,
ANKRD12, CTSE, DTNA, RFX1

Down-regulated or lower (34):
IFT81, GABRA4, ARHGAP35, DVL2, ARID1A, CYP2A7, CLDN7, GPATCH8, ATRX, ASMT, ZNF91, EDRF1, DHX9, CEP43, IDH3B, IGF2R, DCAF6, ASGR2, CDKN2D, CIB2, ADAP2, ADCY2, CDC14B, APOC4, CCNC,
ADAM20, ENPP1, AP3D1, CD40, ART3, KRT31, ALAS1, PUM2, HLA-DQB1

Gene list: CPC017 ASC 24H-cdc-10.0
